KN-93
Homo sapiens, Enrichr library LINCS L1000 Chem Pert Consensus Sigs

Set type: genes differentially expressed after treatment with a drug or compound
Resource: https://maayanlab.cloud/sigcom-lincs/#/Download

Up-regulated or higher (243):
LCN2 SLC11A2 FTH1 FAM162A ITGAM CD99 SREBF2 IDI1 S100P OPTN YPEL5 AMDHD2 FLOT1 FPGS ELOVL6 MCOLN1 SCGB2A2 APBB2 ATP6V1D YBX3 MSLN MYO5A RELB NR2F2 MREG
C2CD2 CEBPG TTC39A LOXL1 PLXNC1 HLA-DQA1 DHCR7 HERPUD1 ICA1 VAT1 KYAT3 ZFP36L1 TPP1 ZBTB18 APOC1 TNFSF4 MAP7 TPD52L1 MEIS1 DDIT3 IGF2BP3 STX7 KLHL24 TM4SF4 TSC22D2
TMEM134 PGD CST1 PKP2 ZNF589 MVD HS1BP3 HMGCR AHNAK2 ALDH2 DDIT4 TRAF5 GATA6 NPL AZGP1 GEM ATP8A1 WDR45 SERPINE2 HSD17B7 ARG1 FGB SCGB1D2 NPC2 TM7SF2
SQLE HMGA1 DUSP4 FGG LSS CYP51A1 PHGDH NSG1 G0S2 RRAGD SLC7A1 MAFB HMOX1 TSPAN8 TMEM158 ABHD6 ACAT2 EGR2 WASHC4 SPON2 ASS1 ACLY SVIL CD8A FABP6
LIPA DMXL2 NSDHL PHYH MAMLD1 EML3 SC5D MYO1D SLC2A6 HCFC1R1 DOK5 ALDOC COXFA4 HOXC6 GPX4 RPS6KA2 SERPINF1 BIN1 TSC22D3 RPL36 NKG7 TFF1 MLPH ANXA13 RORA
CDK14 RTN3 S100A4 FDPS GPR137B LSR ITPK1 ALCAM CHIC2 SCD P4HA1 NUPR1 HTR2B SPINK2 CD52 IGFBP2 TPP2 CLGN TRIB3 CYP1B1 ME1 GSTA1 LPIN1 CNPY3 TSPAN6
PALLD PDZK1IP1 GALNT12 CLIC4 HSPA6 ERG28 HMG20B FADS2 CCDC92 SLC12A2 EBP ACTN1 BASP1 FADS3 BHLHE41 PLAAT3 CLCN7 AGR2 IRS2 PSAP POLG2 SLC7A11 SLC27A2 SORT1 MAP1LC3B
ALDH1A2 INSIG1 SLC38A6 NPY1R RASSF2 AQP9 HS3ST2 ORAI3 DHCR24 ARPP19 LIPG ABHD4 BLVRB PERP FDFT1 MOXD1 BAD DVL2 SINHCAF FADS1 CRISP3 GM2A TMEM97 RGS10 BCL2A1
MMP1 NRCAM TMEM135 SLCO4C1 IPO13 PELI2 GULP1 CFB HMGCS1 VGLL4 GSTA4 CTSK RAB32 ATP2B4 NEU1 CHAC1 TRIB2 MYH11 IER5 BAZ2B MTMR4 RALGDS ATF4 CKS2 ENO2
RARRES1 LRP10 RAMP1 COX7B SLC1A1 CBLB GRB10 LDLR FUT8 CBS DUSP22 MTHFD2 ASNS PCP4 DPYSL2 MSMO1 SCG5 ACACA

Down-regulated or lower (249):
ABCA8, ABCD3, ACAA1, ACOX1, ADD3, ADGRL2, ADM, AHCYL2, AIMP1, ALB, ANXA1, APOBEC3B, AQP3, AQP4, AREG, ARMCX2, AURKA, AZU1, BEX1, BST2, BUB1, CA2, CA4, CADM1, CASP7,
CCN1, CCN2, CCNC, CCND1, CCP110, CCT2, CCT8, CD74, CD96, CDC14B, CDCA4, CEBPD, CFI, CGA, CHERP, CHMP6, CHN1, CLCA4, CPM, CSF2RB, CSGALNACT1, CSRP1, CXCL14, DCXR, DDX21,
DDX60, DEFB1, DIAPH1, DIO2, DIRAS3, DLC1, DLD, DNAJA3, DPYD, DSCC1, EDN1, EDN3, EFEMP1, EFHD1, EIF6, ELANE, ENC1, EPCAM, EXOSC4, EXT1, EZH2, FAM107A, FAM120A, FASTKD5, FCHO1,
FCN3, FGF9, FGFR3, FUS, G3BP1, GABRB1, GAR1, GBP1, GIMAP6, GJA1, GLIPR1, GMNN, GNAQ, GPRC5A, GSTM3, HBB, HELLS, HERC5, HEY1, HIC2, HLF, HNRNPA2B1, HNRNPD, HNRNPM, HRAS,
HSD11B2, HSD17B10, HSPA8, ID1, ID3, IDO1, IFIT1, IFITM2, IFNAR1, IFRD2, JCHAIN, KIF18B, KLF10, KLF9, KPNA2, KRT17, KRT18, KYNU, LAMP3, LAMP5, LAPTM4B, LMO2, LOX, LRRC59, LY6H,
LYPLA1, LYZ, MAN1C1, MCM4, MDFIC, MECOM, MRPL20, MRPS2, MT1E, MT1F, MT1G, MT1H, MT1HL1, MT1M, MT1X, MT2A, MX1, MX2, MXRA5, MYBL1, MYBPC1, MYCBP, MYOF, NCAM1, NEDD9,
NHERF1, NNMT, NOL11, NOLC1, NOTCH1, NPR3, NR1D2, NT5C2, NTRK2, NUDT9, NUP107, OLFM1, P2RX5, P2RY14, PBK, PCK1, PCLO, PDE4B, PEG3, PKIA, PLA2G4A, PLAC8, PLAT, PLIN2, PLK1,
PLPBP, PLPP1, PLPPR4, PLS3, PLXNA2, PPP2R1B, PRTN3, PSMD5, PTGER4, PUS7, RAB11FIP1, RAB14, RAE1, RAMP3, RAPGEF2, RBM34, RBP1, RCAN1, REEP5, RFNG, RHOBTB3, RNF167, RNH1, RRM1, RSAD2,
S100A2, SDC2, SELENOW, SELL, SEMA5A, SERPINA6, SFPQ, SHCBP1, SIK1, SLC14A1, SLC26A2, SLC4A4, SLC75A1, SMC2, SPARCL1, SPART, SPIN1, SRGN, SRM, SRSF6, STOM, STX1A, TAP2, TBX3, TCIM,
TCTA, TENT5A, TGFB2, THAP11, THBD, TMBIM1, TMEM100, TMEM47, TMEM9B, TMT1A, TOB1, TOR3A, TPD52, TPX2, TRIM22, TRIP13, TSPAN7, TUFT1, TXNDC9, VAMP8, WIF1, XPO7, ZNF331, ZNF512B
